Gene set: CPC012 MCF7 24H-BRD-K19624190-10.0
Species: Homo sapiens
Database: Enrichr library LINCS L1000 Chem Pert
Set type: genes differentially expressed after treatment with a drug or compound
Resource: https://clue.io/

Up-regulated or higher (63):
- ABCA5 (ATP binding cassette subfamily A member 5)
- ADCY2 (adenylate cyclase 2)
- ADH5 (alcohol dehydrogenase 5 (class III), chi polypeptide)
- AKR1C2 (aldo-keto reductase family 1 member C2)
- AMACR (alpha-methylacyl-CoA racemase)
- AP1S1 (adaptor related protein complex 1 subunit sigma 1)
- ARHGEF3 (Rho guanine nucleotide exchange factor 3)
- ASRGL1 (asparaginase and isoaspartyl peptidase 1)
- ATP2B1 (ATPase plasma membrane Ca2+ transporting 1)
- ATP6V0E1 (ATPase H+ transporting V0 subunit e1)
- B9D2 (B9 domain containing 2)
- BHLHE40 (basic helix-loop-helix family member e40)
- C2CD5 (C2 calcium dependent domain containing 5)
- CA5BP1 (carbonic anhydrase 5B pseudogene 1)
- CACNG4 (calcium voltage-gated channel auxiliary subunit gamma 4)
- CACNG5 (calcium voltage-gated channel auxiliary subunit gamma 5)
- CAPRIN1 (cell cycle associated protein 1)
- CAV2 (caveolin 2)
- CCL25 (C-C motif chemokine ligand 25)
- CD40 (CD40 molecule)
- CDC14A (cell division cycle 14A)
- CDHR1 (cadherin related family member 1)
- CDKN2A (cyclin dependent kinase inhibitor 2A)
- CEP72 (centrosomal protein 72)
- CEP76 (centrosomal protein 76)
- CGA (glycoprotein hormones, alpha polypeptide)
- CPED1 (cadherin like and PC-esterase domain containing 1)
- CROCC (ciliary rootlet coiled-coil, rootletin)
- CTRB2 (chymotrypsinogen B2)
- CYP2W1 (cytochrome P450 family 2 subfamily W member 1)
- DNAI2 (dynein axonemal intermediate chain 2)
- DNMT3L (DNA methyltransferase 3 like)
- EDA2R (ectodysplasin A2 receptor)
- ERLIN1 (ER lipid raft associated 1)
- GABRB3 (gamma-aminobutyric acid type A receptor subunit beta3)
- GUCY1B1 (guanylate cyclase 1 soluble subunit beta 1)
- GYS1 (glycogen synthase 1)
- HNRNPA3 (heterogeneous nuclear ribonucleoprotein A3)
- HSD17B11 (hydroxysteroid 17-beta dehydrogenase 11)
- ITGA5 (integrin subunit alpha 5)
- ITGA6 (integrin subunit alpha 6)
- MAIP1 (matrix AAA peptidase interacting protein 1)
- NPEPL1 (aminopeptidase like 1)
- NPRL3 (NPR3 like, GATOR1 complex subunit)
- PKLR (pyruvate kinase L/R)
- PLXNA1 (plexin A1)
- PNP (purine nucleoside phosphorylase)
- PPP2R5D (protein phosphatase 2 regulatory subunit B'delta)
- PTK2B (protein tyrosine kinase 2 beta)
- PTPRC (protein tyrosine phosphatase receptor type C)
- RBM15B (RNA binding motif protein 15B)
- REEP4 (receptor accessory protein 4)
- RPL18 (ribosomal protein L18)
- RRP8 (ribosomal RNA processing 8)
- SLC27A3 (solute carrier family 27 member 3)
- SLC29A1 (solute carrier family 29 member 1 (Augustine blood group))
- SMC1A (structural maintenance of chromosomes 1A)
- SNCA (synuclein alpha)
- SOX11 (SRY-box transcription factor 11)
- STK10 (serine/threonine kinase 10)
- TACC2 (transforming acidic coiled-coil containing protein 2)
- TRIM13 (tripartite motif containing 13)
- USP14 (ubiquitin specific peptidase 14)

Down-regulated or lower (26):
ACTB, BAD, BCAT1, CAPNS1, CENPA, CES3, CNTLN, CPNE6, CPOX, CPS1, DAXX, DEGS1, DUSP3, DUSP7, EGFR, FEZ2, GRK3, ISL1, LSR, OXCT1, PAFAH1B3, PRAF2, SLC25A4, STAT5B, TFDP1,
TIMM17B
